MGS297 C2c12 myotube overexpression ATF4 v control GSE39194
Homo sapiens, Enrichr library SysMyo Muscle Gene Sets

Study: GSE39194
Set type: genes differentially expressed in disease samples or models against controls
Resource: http://sys-myo.rhcloud.com/

Up-regulated or higher (300):
AKR1B7, SFRP4, KRT16, OTUB2, ANK2, SLC6A9, SIRAL1, SKINT7, IARS1, PKD2, LMO4, GCNT4, RGS13, ADAM9, ZFP385B, CPOX, MYL10, SGTB, SNX10, GM5039, PAQR3, LPAR4, PRUNE2, PON2, WIPI2,
HECW2, SLC25A40, SPINK5, DHRS9, AA467197, LOC101056197, MIR291A, NAPA, SCPEP1, C630050I24RIK, KLHDC1, GPR137B, CEP120, ABCA8B, 0610007P14RIK, HERPUD1, CPB1, NAT9, MFF, SAT1, GLT8D2, SLC38A1, DSE, DNAJB9, NFIB,
MYO1D, CNIH1, ATM, CSN3, FAM3B, POT1A, RPS6KA2, FAM161A, TARS1, SLC1A4, ADD3, ERO1A, EPS8, 1700019D03RIK, PLK3, USP17LA, TRPC1, EPB4.1, TEP1, SERPINB6C, PPP1R3B, LINGO2, GPR141, MTHFD1L, ING2,
1190002N15RIK, ALDH18A1, RHBDD1, PNPLA8, PTGR3, LYST, REEP6, SERPINA6, GPT2, VSIG1, PLCH1, GMPR2, LRRC8E, GYS1, EIF1AD, NUP188, G0S2, CCDC28A, BGLAP3, LOC100862558, RASGRP3, SLC7A3, GPR137B-PS, FYN, HMOX1,
CARS1, 2410006H16RIK, PDE6D, SERPINE2, CFAP52, MORC4, OSMR, LRRC8D, GCH1, SLC1A5, SLC9A9, ALDH1L2, 1700112E06RIK, GM10876, TNFAIP2, AKR1C13, SLC7A5, SEPTIN8, TMEM154, GAS2, LOC101056688, RRM2B, TSLP, PHF10, HHIP,
PSPH, 1810059H22RIK, CEP97, CD34, SAA3P, SCARNA6, MTHFD2, SQOR, GFRAL, TAC4, GNB1, ADH7, CEP85L, FBXL7, CCND2, DENND2D, GADD45A, SLC7A1, LOC637796, IAH1, FBLN5, AQP9, RARS1, SERPINA1B, ETV5,
ACP3, EIF4EBP1, SLC7A11, 1110012L19RIK, EXOC6B, PFKP, MIXL1, AVIL, LARS1, TNFSF4, TRIB3, INTS6L, AIG1, ELOVL1, 4930438A08RIK, PLEK, XIRP2, LONP1, OPCML, GM2373, SLURP1, RBPMS, TMT1B, TAF15, SLC4A10,
SHMT2, SARDH, TMBIM6, SLC35F5, IYD, NDRG1, CD93, HK2, EVI2A, RNF185, PSAT1, GM11454, CEBPG, RAP2A, LOC106740, SLAMF9, ASNS, EDA2R, DDR2, RTL3, ELOVL7, DDIT4, REXO2, GLCE, 1700016D06RIK,
EAR11, PRSS3P1, ARL15, G6PDX, ESYT1, ARL14EP, MADD, BCAT1, ARHGEF10, GM21936, BTBD9, SLC25A33, FANCD2, MITF, CYP3A41B, MFSD6, TNFSF18, SLC3A2, MPV17L, KLF7, PCK2, WDR45, EMB, RORC, CRLS1,
2310039L15RIK, CAMK1, MCPT8, OLFR243, CHAC1, LRRC49, PTGS1, COX6A2, CYP3A41A, CARHSP1, GARS1, PTPN22, GATA3, DSG3, NOXRED1, GM15760, KDM1B, TOM1L1, VLDLR, 9330179D12RIK, MARCHF6, A930018M24RIK, UBE2V1, GRP, DHRS7,
CALCRL, MYO1B, PDZD8, MUSK, SOS2, MTM1, STX5, DPYSL3, 1700013F07RIK, DGAT2, FAM13C, D6WSU163E, LMAN2L, ATP2A3, MMP19, LOC100047252, CTH, RNF113A1, BCL2L15, GLRP1, ARHGEF6, MICAL1, JAK1, OTOGL, 3110043O21RIK,
XPO5, FGF21, FAM171B, TLR4, CYB5R1, APOBEC1, DUS2, CCDC169, 2210010C04RIK, GLA, SFT2D2, NCF1, P2RX3, PLA2G2E, LRRC17, GPAT3, GMDS, MTBP, SARS1, MYO6, HSD17B13, RAB39B, WARS1, ATF3, LOC101056011
